Organism: Homo sapiens
Source: Enrichr library LINCS L1000 Chem Pert
Set type: genes differentially expressed after treatment with a drug or compound
Resource: https://clue.io/

Up-regulated or higher (47):
- CEND1 (cell cycle exit and neuronal differentiation 1)
- ICOS (inducible T cell costimulator)
- ATG3 (autophagy related 3)
- STUM (stum, mechanosensory transduction mediator homolog)
- LGI2 (leucine rich repeat LGI family member 2)
- SNAP25 (synaptosome associated protein 25)
- IL17RC (interleukin 17 receptor C)
- PSMB1 (proteasome 20S subunit beta 1)
- DTL (denticleless E3 ubiquitin protein ligase adapter)
- INVS (inversin)
- CXCR5 (C-X-C motif chemokine receptor 5)
- KCND3 (potassium voltage-gated channel subfamily D member 3)
- CYCS (cytochrome c, somatic)
- ENC1 (ectodermal-neural cortex 1)
- BMP5 (bone morphogenetic protein 5)
- EIF2B3 (eukaryotic translation initiation factor 2B subunit gamma)
- ZNF451 (zinc finger protein 451)
- GABRR2 (gamma-aminobutyric acid type A receptor subunit rho2)
- AURKA (aurora kinase A)
- NR0B1 (nuclear receptor subfamily 0 group B member 1)
- GNA11 (G protein subunit alpha 11)
- FLJ11292
- RNF34 (ring finger protein 34)
- STXBP1 (syntaxin binding protein 1)
- CHRNA5 (cholinergic receptor nicotinic alpha 5 subunit)
- LGR4 (leucine rich repeat containing G protein-coupled receptor 4)
- CSF2RA (colony stimulating factor 2 receptor subunit alpha)
- FERMT2 (FERM domain containing kindlin 2)
- TADA3 (transcriptional adaptor 3)
- EHMT2 (euchromatic histone lysine methyltransferase 2)
- CHPF2 (chondroitin polymerizing factor 2)
- CTNNAL1 (catenin alpha like 1)
- ELAVL2 (ELAV like RNA binding protein 2)
- DPP4 (dipeptidyl peptidase 4)
- NFKBIB (NFKB inhibitor beta)
- COL4A3 (collagen type IV alpha 3 chain)
- NR0B2 (nuclear receptor subfamily 0 group B member 2)
- ITCH (itchy E3 ubiquitin protein ligase)
- ITSN1 (intersectin 1)
- TBC1D1 (TBC1 domain family member 1)
- IFNAR1 (interferon alpha and beta receptor subunit 1)
- HK2 (hexokinase 2)
- CDH3 (cadherin 3)
- IMPG1 (interphotoreceptor matrix proteoglycan 1)
- HLA-DMA (major histocompatibility complex, class II, DM alpha)
- TJAP1 (tight junction associated protein 1)
- RALBP1 (ralA binding protein 1)

Down-regulated or lower (53):
AKR1C1, ANK2, APIP, ARHGAP35, ASMT, ATF4, ATP2A3, B4GALT1, B4GALT7, BABAM2, BBIP1, BCLAF1, BEX4, CACYBP, CBLB, CD7, CEP85, CGREF1, CHRD, CLDN14, CNOT8, COCH, COQ8A, CREB1, CYSLTR2,
DNAH3, DR1, FBXO38, FGA, FLOT1, FOXG1, GAR1, GNAO1, GULP1, HDC, HEMK1, HLA-DQB1, LYRM1, MARK1, MTMR2, MYO10, NALF2, NOTCH1, OXA1L, PPP1R17, PSMD9, RADX, REX1BD, SIGLEC7, SYDE1,
XPNPEP2, ZNF783, ZNHIT2

Gene set: CPC005 HA1E 24H-tcs 359-10.0
